Organism: Homo sapiens
Source: Enrichr library Drug Perturbations from GEO
Set type: genes differentially expressed after treatment with a drug or compound
Resource: http://www.ncbi.nlm.nih.gov/geo/

Up-regulated or higher (354):
ABAT, ABHD3, ABI1, ABTB2, ACSL4, ADGRG6, AFF4, AGO2, AMOTL2, ANKRD36, AP1S2, AQP3, ARHGAP29, ARHGEF2, ARID3B, ARL14, ASAP1, ASAP2, ATP2B4, ATXN1, B4GALT5, BAZ1A, BCAR3, BCL10, BIRC2,
BIRC3, BLZF1, BMAL2, BMI1, BMP2, BNIP2, BRIP1, BTG1, BZW1, C1orf116, C3orf52, CA2, CAB39, CALB2, CALD1, CAPRIN2, CAVIN1, CBFB, CCDC93, CCK, CCL3, CCL4, CCN1, CCNG2, CCNL1,
CCR7, CD44, CD55, CD59, CDC42EP2, CDCP1, CDH1, CDK7, CDR2, CDR2L, CDV3, CHAC1, CITED2, CLCF1, CLDN1, CLDN4, CLDND1, CLIP1, CLK1, COMMD3, CORO1C, CPOX, CREB1, CREB5, CRISPLD2,
CRY1, CSGALNACT2, CXCL1, CXCL3, CXCL8, CYTH1, CYTH2, DKK1, DNAJC10, DNMBP, DUSP1, DUSP10, DUSP14, DUSP4, EDN1, EFHD2, EFNB2, EGFR, EIF5, ELK3, ELL2, EMP1, ENTPD7, EPHA2, EPHB6,
ERBIN, ERCC1, ETS1, EXT1, EZR, F2RL1, F3, FAM3C, FBXO3, FEM1C, FER, FGD6, FHL2, FOSL1, FOXO1, FOXO3, FOXO3B, GBP1, GEM, GFPT2, GJB3, GLS, GNA13, GOLGA8A, GOLGA8B,
GPATCH2L, GPR183, GPRC5A, GPRC5B, GRAMD2B, GZMB, HDAC9, HEG1, HERC4, HIPK3, HOMER1, HPCAL1, HRH1, HSPB8, IER3, IFRD1, IGF1R, IL4R, IL6R, IL6ST, INPP1, INSIG2, IRF6, ITGA2, ITGAV,
ITGB6, ITPKC, ITPRID2, KCNK1, KCTD5, KCTD9, KDM6A, KLF13, KLF4, KLF5, KLF6, KLHL21, KPNA4, KRT13, KRT17, KRT23, KRT33A, KRT34, KRT6A, KRT6B, KRT6C, KRT75, KRT81, LAMA3, LAMB3,
LAMC2, LIF, LINC00342, LIPG, LOC100127972, LPCAT4, LPIN1, LRRFIP1, LYPD3, LYST, MAB21L4, MAFF, MALL, MAOA, MAP2K3, MAP7D1, MARCHF3, MAST4, MCL1, MCTP1, MDFI, MED17, MEF2A, MET, MFSD6,
MICAL2, MIR22HG, MITF, MMP1, MMP10, MORC3, MOSPD1, MSMB, MTCL1, MTM1, MUC13, MXD1, MYC, MYO10, MYO1E, NAB1, NAMPT, NDEL1, NDRG1, NECTIN3, NEDD9, NFAT5, NFKB1, NFKB2, NFKBIA,
NPPB, NUMB, NUP50, OSMR, OXSR1, PALLD, PANX1, PAQR5, PDLIM2, PDLIM5, PHLDA1, PICALM, PLAT, PLAUR, PLCXD1, PLEC, PNP, PPP1R15A, PPP2R3A, PRELID3B, PRNP, PRSS22, PTK2B, PXN, RAB11FIP1,
RAB8B, RABGEF1, RAP1B, RASA2, RBBP6, RCOR1, RELB, RGS2, RHOF, RND3, RP2, RSRP1, RTN2, RTN4, S100A2, SAV1, SCD5, SCHIP1, SCYL2, SDC4, SEC14L1, SECISBP2L, SEPTIN10, SERINC1, SERPINB2,
SERPINB5, SERPINB8, SERPIND1, SERPINE1, SERPINI1, SERTAD2, SFN, SGMS1, SHB, SLC12A6, SLC20A2, SLC30A1, SLC7A11, SLC9A2, SLCO1B3, SMAD3, SMAGP, SMTN, SMURF1, SMURF2, SOWAHC, SPAG9, SPEN, SPRR1B, SPRR2B,
SPSB1, SRF, STBD1, STK10, SYBU, SYNJ2, SYTL2, TAF1D, TAGLN, TBC1D2, TEAD1, TES, TGFA, THBS1, TICAM1, TIPARP, TJP1, TM4SF1, TMOD3, TNFAIP3, TNFAIP8, TNFRSF21, TNS4, TOP1, TOR1AIP1,
TOX3, TPM4, TRIB1, TRIM36, TRIO, TUBB2A, UAP1, UBE2H, UFL1, UFM1, UGCG, UPP1, USP12, USP36, VASP, VCL, VPS37B, WASHC4, WDR44, WWTR1, YOD1, ZBTB1, ZBTB11, ZBTB38, ZBTB43,
ZNF12, ZNF267, ZNF430, ZYX

Down-regulated or lower (246):
TROAP, AMACR, HIRA, ESPL1, DLGAP5, KIF15, BTN3A2, ASF1B, WDR7, TTK, PAAF1, SMCO4, PLPP3, CCNO, PRUNE1, NHEJ1, WDR76, CDT1, MCM6, DTYMK, CCNB1, ABHD4, ZMYM3, CCNB2, PRIM1,
GTSE1, FZD2, GPX2, AMIGO2, CENPE, ORC1, PHLPP1, GINS2, MARCHF8, PMS1, ZSCAN31, TUBG1, PLK1, FDFT1, INTS7, CPT2, PPCDC, TMEM223, NEIL3, CENPA, BOLA1, UBTD1, UNG, UNKL, HCP5,
DISC1, GEMIN2, CYREN, USP21, KIZ, MCM10, PRR15L, PPFIBP2, DTX4, TTC23, NDC80, RFC4, SLC29A2, KIF2C, SESN1, FOXM1, ZFYVE26, NAA40, CDC25C, MTMR4, KIF4A, DHCR7, GINS1, KIF11, XPC,
CDC25B, AURKB, SPATA7, YEATS4, AP5S1, SAC3D1, ADAT1, MCM3, GMPS, COQ8A, MRPL49, EFNA4, PTPMT1, UVRAG, ISL1, DAB2, CDCA8, CEP68, TENT5C, NCAPH, GALNT6, HSD17B7, SOX12, GMNN, PEX2,
FILIP1L, RFC5, ASPM, SPAG5, SLC26A2, BUB1B, TRAIP, THEM6, INTS9, KIF18B, DLEU1, CEP57, RASGRP1, COL4A2, VIPAS39, ACAT2, HSPBAP1, PFAS, OARD1, PPM1H, SLC1A3, ARL4A, SLC35E3, CETN3, RMI1,
MEIS2, UNC119B, MRPS27, PEX11B, SOS1, CENPM, TPX2, TRIM68, PYCR3, SCYL3, CDKN2B, PBK, WBP1L, POLA2, RPA2, NIF3L1, MKI67, CDKN2C, SAXO6, RMND1, ITPKB, RGS3, PRSS16, TXNIP, PIP5K1B,
THAP7, BIRC5, LMNB1, HMMR, HMGB2, ZNF652, B3GNT1, BORA, NFE2, DENND2D, CYP1A1, LIMK2, ASB13, RACGAP1, SDC1, CEBPB, CYBC1, CCNA2, OIP5, CDC7, CKAP2, POLD3, NLRX1, CDC20, TRMT61B,
COQ9, LGR4, TMEM177, ORAI3, GATA4, MCM5, DET1, ETS2, TTI2, C1GALT1, DEPDC1, WFS1, DDB2, HSD17B2, SUOX, FZD7, CDCA3, CXCL10, HMOX1, SGK3, FGF20, TFB1M, CSTF2T, MRPL16, KIF18A,
FAM86B1, DHRS11, PGCKA1, MCM2, ANKEF1, PRC1, NUDT6, NCAPD2, KCNJ2, EPN3, HJURP, PTGS2, ARID5B, NEK2, CEMIP, ANKRD13C-DT, ANKRA2, KIF20A, GEMIN6, AURKA, AKR1C3, LYPD1, ZBED8, HOXC6, LRIG1,
TMEM97, ARMCX5, HMBS, LGR5, TACC3, NUP37, DTL, SLC25A11, PLLP, PIMREG, GRHL2, TNS3, TTI1, TIPIN, ASTN2, CCNF, PCYT2, PRKCQ, PSRC1, ETFB, DBF4

Gene list: lysophosphatidic acid 3988 human GSE26309 sample 3223
Study: GSE26309
